BE-10-NK39_0.1uM
Homo sapiens, Harmonizome dataset NIBR DRUG-seq U2OS MoA Box Gene Expression Profiles

Dose=0.1uM, Nbi-30775, CRF1 Antagonists targeting CRHR1 (Novartis, 9821250)

Link: https://pubchem.ncbi.nlm.nih.gov/compound/9821250
Set type: drug perturbation
Association: gene-drug perturbation associations by differential expression of gene following drug perturbation
Measurement: gene expression by RNA-seq

Increased expression (1):
NT5DC2
